Set: TMEM59L
Organism: Homo sapiens
Source: Harmonizome dataset CM4AI KOLF21J CRISPRi Gene Perturbation Atlas
Set type: gene perturbation
Association: gene-gene perturbation associations by differential expression of gene A following perturbation of gene B
Measurement: gene expression by RNA-seq
transmembrane protein 59-like. This gene encodes a predicted type-I membrane glycoprotein. The encoded protein may play a role in functioning of the central nervous system. [provided by RefSeq, Jul 2008] (NCBI Entrez Gene Database, 25789)

Increased expression (231):
TAS2R19, FAM209B, PKD1L1, FAM229A, REEP5, SYTL5, SMTNL1, ANXA8, ALX4, MR1, SDR9C7, TMEM150B, PDE6C, ARHGAP20, TFPI, MB, SLC44A4, TM4SF19, ECM1, OR10A2, NRG2, METTL24, GNAT3, SPINK4, S100A1,
GNRH2, LRRC63, ZNF492, FAM180A, HBM, B3GNT8, NPAP1, CD19, CARD18, BFSP2, BHMT2, MYBPHL, TAS2R13, HRH4, PRICKLE4, SSTR1, DRP2, PRAMEF20, CXCL2, EDDM3A, HCRTR2, RGPD3, SLC28A2, EFL1, F2,
TUBB8, C8orf74, ASB12, EPHX4, SFXN3, TRPC6, KYNU, SIX2, NDRG1, COXFA4L3, MCHR1, AVPR1A, TAS2R60, GPR35, RHCG, RD3, OR2T8, KRT80, SPRR2A, SPRR2F, ZNF726, HAO1, CIMIP2B, DRC5, EPCIP,
TEX53, H4C15, SMIM45, RHEX, NFILZ, TMEM275, HTD2, SLC2A5, CYP51A1, OR52E5, ING3, CBLN3, CHRD, CFAP99, PCDHA3, PCDHA2, RAB41, IZUMO1, TBX20, USH1G, AWAT1, FAM186A, CDKL2, LGSN, WNT9B,
LRRC71, TAS1R1, C7orf57, MS4A13, ATP2B3, S100B, PIWIL3, SLC22A10, HSPB9, PRKDC, ERICH6B, CPA2, C2CD4B, VWA3B, KCNN4, IL1B, PPP1R14C, P2RX2, AMIGO1, CEBPE, LCT, HSF4, COL11A2, SMIM22, PMP2,
CLEC7A, GP1BB, A3GALT2, GNA15, CLIC5, ZFP92, C20orf144, SLC25A31, EFCAB12, TSPAN19, MEIS2, TMEM255A, GJC2, BTG4, GOLGA8R, DMRTB1, DCT, TMPPE, PSG3, TEX12, ASTL, HERC4, SLC17A8, TF, AGAP2,
NTN5, SOSTDC1, LHX9, RAD9B, FOSB, SLFN12L, GCM1, LAMP3, IFNE, GALNT14, RTP3, PNLDC1, GRAPL, RNASE9, CD33, CLCF1, GPD1, ASCL4, CYP4A22, PPP1R3G, PTCRA, MLC1, LPA, PANO1, SLC7A4,
FZD1, SLITRK1, POTEI, POU3F2, PTGS1, POTEF, DDX53, ETV2, OLFML2B, OIT3, VPS26C, FGD1, ARL13A, FXYD2, C1QTNF12, CHD5, CDK2AP1, PNMA1, LMF1, RNF121, FUT3, NR1I3, TEKT5, ATP6AP1, TOGARAM2,
DRG1, ALKBH1, RBM12, SMIM13, GGCT, BCOR, PCNX2, SHISAL2B, FRMD4A, RECQL5, KHDRBS2, BMP6, SPTBN2, TDRP, SNAP23, UBE2L3, ZNF576, DNAJC1, SYDE2, SPART, TIMM23, TPI1, CCDC47, RIPOR2, HMG20A,
MAP3K8, PCDH15, CHCHD6, TRAM1, PEDS1, POLRMT

Decreased expression (108):
CHST1 HSH2D C22orf15 CDHR1 TFEB FBXL16 SLC22A31 ZEB2 MAP1LC3A CRY2 CLDN2 ERLIN1 TNFRSF18 OR8D4 GABRG1 ZNF575 ALDH1A2 SLC9C2 OR2A5 PLIN3 SPAG5 SPAG9 CYP2E1 GID4 RAMP1
HECTD4 EBI3 TMPRSS11E CIMAP1B TNFRSF11B MELTF MYO15A IGSF10 ODAD1 CCDC78 RAB33A ACP4 NLRP14 PXT1 NPIPA6 KTI12 PRRX1 GDF6 TRPA1 CYP2C8 GTF2F1 PAGE4 CXCL13 SERTM1 ZSCAN12
FGF2 TCTA PHF12 CKS1B BLMH APPL1 MAST2 MED31 MFN2 MTUS2 CA3 TMEM59L STX5 ELF3 YIF1B COPS4 CCNP MED19 TAFA4 CCDC194 DLG5 CBR3 TMEM250 RAVER1 ARF6
KDM4B SLC16A1 PET100 EI24 USP48 KRT7 PLK3 KANK4 HSD17B4 ANAPC11 NDUFB1 C21orf58 SGSM3 GABPA CHCHD2 MCM9 PGP CLMN H4C4 LINGO3 UAP1L1 HSP90AA1 FAM177A1 DNHD1 PRKAA1
ZNF771 NSG2 SMAP1 EGFL7 DBNDD2 PEMT PSME2 TRAF3
